Organism: Homo sapiens
Source: Harmonizome dataset LINCS L1000 CMAP CRISPR Knockout Consensus Signatures
Set type: gene perturbation
Association: gene-gene associations by differential expression of gene A following perturbation of gene B
Measurement: gene expression by L1000 assay

Increased expression (249):
BEX3 GAPDH NFKBIE BASP1 EXT1 TUBB6 PLAT MAOA MECOM CNTN1 ST3GAL5 PKIG HSPA1A CHN2 KRT19 CPA3 JUNB LIMCH1 TGM2 NMU CHP1 CDKN1C ID1 SYNGR2 CFB
CDCA4 IFI27 PRKAR2B NUAK1 TCEAL9 PNMA8A OLFM4 IFI6 IL7R FBLN1 GATA2 TNS3 CEBPA GALC RTN2 GPX3 TPSAB1 KRT18 LTBP1 FJX1 CDKN1A TACSTD2 ATF3 GEM CD320
RND3 SPOCK1 ETS2 SIK1 REG1A VEGFA TCIM ISG15 HMGCS1 FXYD3 HSPB8 C3 IFITM1 BIK NXN TSC22D1 FGFR3 IGF2BP3 MICAL2 ARHGEF40 TGFA PWP1 TRIM8 NPTX2 MFAP2
CDC34 BTG2 REG1B PFKFB3 CCNF DNAJC6 BANP PLXNA1 XCL1 ODC1 DDIT3 POLR1D NR4A1 PLOD2 WFDC1 EGR1 CHKB CSRP2 ETS1 ACKR1 TMEM176B DST FOXF1 SLC25A4 ARHGAP22
IFIT5 PCDH17 ADGRF5 NEU1 PTCH1 SHOX2 NPY1R TPCN1 FILIP1L ARG2 BIRC3 RELB MORC4 C1QB SPON2 PTPRK RNF128 CDK17 TAGLN2 GSE1 DES MEIS1 LGALS1 ADAT1 FSTL1
TST RPP38 ARNT2 MAPKAPK5 CCDC92 BCL3 THBD GALE MSMB MYL4 ITGAV CXCL14 MOCOS CRY1 RGS2 QPCT PDE1A COL15A1 HMG20B ANKS1A P2RX5 QSOX1 IFIT1 NUP58 RGS16
INPP5A TFDP2 WLS CLGN TUFT1 DCAF16 BCAT2 GUK1 TGFBI UBA1 MITF SLC19A2 ALDH1A2 PXDC1 SOCS1 MFAP4 MIR22HG IGF1 MBL2 RAC1 TAP1 TNFRSF12A APOLD1 ANXA3 LRRC1
AVPI1 DMBT1 FABP6 LITAF INPP4B AOC3 EIF6 CREM CYP4B1 RIN2 HSPH1 NR4A3 WARS1 DEGS1 ASPN BUD31 SPINK1 SAP18 PLEKHA5 CDK8 NIBAN1 CAMSAP2 MGLL SPRED2 GDF15
PEA15 EVI5 WWOX JUN PAPSS2 PPIE GADD45A PDLIM1 CAMK1 FZD5 GPC4 CXADR AGRN GALNT7 ICA1 PAK1IP1 COX17 IL11 TMEM158 SPINT2 SHROOM2 COPG1 ZMYM2 PID1 PDGFRL
HES1 UTP14A ADH1B WWC3 NANS SUPT20H KCNK3 PDHX ATP5ME UFM1 PFKM MAN1A2 PHACTR2 TDG ADAM9 RGS3 IFIH1 TJP2 TG CEP70 BEX4 SRGN PWWP3A ROBO1

Decreased expression (250):
CXCR4, GATM, FABP7, DDX11, CHI3L1, RPS4Y1, NQO1, ARPP19, PDE4B, HOXC6, NCK1, BBOX1, ID2, SERPINB2, PCLAF, ACAT2, CA12, GGH, TAGLN, SIRT3, TYMS, IGFBP2, MAFB, DKK1, CD200,
CRIP1, COLEC12, NTRK2, CEACAM6, POSTN, CA2, TRAM1, PRKCA, TPM4, CITED2, LY75, TNFAIP6, KLHL9, ELANE, CALML5, BCAT1, SRSF1, ITGA6, LYZ, AK4, IL6R, ADAM10, CD44, UCHL1, SYNE3,
MAOB, CHEK1, SLC7A11, EMX2, SCGB2A2, BAALC, PRRX1, DOK5, LTF, GCLM, CHST15, KIF1B, CLEC2B, MEF2A, ABCG2, ID4, PCNA, ADM, EREG, SCRG1, SLC47A1, IARS2, TRIM22, PRR7, CSTA,
SCGB2A1, MEF2C, VAMP1, KRT5, S100P, CTSS, MFAP3L, PTGER2, IFRD2, NTS, ADI1, NDP, STEAP1, NPR3, RAB4A, AKR1B10, TFPI2, MYO5C, PGD, PITX3, PLP1, KCTD12, AGPS, UGT2B17, LONP2,
PTGIS, ESR1, SLC2A4RG, HACD3, ALDH5A1, COL11A1, SLC2A5, CALR, C1RL, CYP3A5, CP, YTHDF1, CXCL5, NRN1, DAPK1, ITGBL1, ST3GAL6, SULF1, ARG1, IQGAP2, HOXC10, DKK3, CMAHP, RDX, ITGAM,
WIF1, NME4, KDM5D, TFDP1, AKR1C3, DOCK10, CHIT1, SLC16A1, ST6GALNAC2, NDFIP1, FGFR1, RCBTB2, CD69, RAB40B, CDH2, CYBB, EIF1AY, SIRPA, RNASE2, CD164, PLK1, GLUL, SELL, YWHAE, AZU1,
FRZB, MYLK, UBE2J1, SCP2, PAICS, SLC39A8, MIA, IMPA2, TPP1, ME2, SQOR, PNMA2, CYB561, COL5A2, MICALL1, CEACAM5, MRPL19, NID1, FCGRT, ERAP2, GLDC, MAN1A1, MSN, GASK1B, ZBTB20,
MGAM, METTL9, TMEM230, KLF3-AS1, TRAF3IP2, FOCAD, BAMBI, IL16, PTPRZ1, CHI3L2, APOBEC3B, APOL2, FLNB, GFAP, LTBP2, REEP5, MELK, TADA2A, CRYAB, GRB14, RNASET2, PTBP3, CCN2, UBR5, LCP2,
MAP2K6, NHERF1, LAPTM5, AKAP7, DUSP6, KIF5C, THBS2, RGS4, PADI2, CRABP2, PEG3, WSB1, GPM6A, PDLIM2, CNPY3, MALL, THY1, FOXG1, ITGB2, ACTA2, FLI1, ITPRID2, YIPF5, ZNF423, LAIR1,
DNTT, B3GNT2, EGLN1, DCLK1, PENK, RECK, CX3CL1, MSH6, AZGP1, CLINT1, SNHG14, DEFA4, ZFP36L2, TMEM47, SORBS3, COL9A3, GABRP, CREBZF, CPD, DDX42, CALD1, S100A8, STK32B, SCCPDH, RASA4

Gene set: QPRT
quinolinate phosphoribosyltransferase. This gene encodes a key enzyme in catabolism of quinolinate, an intermediate in the tryptophan-nicotinamide adenine dinucleotide pathway. Quinolinate acts as a most potent endogenous exitotoxin to neurons. Elevation of quinolinate levels in the brain has been linked to the pathogenesis of neurodegenerative disorders such as epilepsy, Alzheimer's disease, and Huntington's disease. [provided by RefSeq, Jul 2008] (NCBI Entrez Gene Database, 23475)
Link: https://ncbi.nlm.nih.gov/gene/23475
